Organism: Homo sapiens
Source: Enrichr library LINCS L1000 Chem Pert
Set type: genes differentially expressed after treatment with a drug or compound
Resource: https://clue.io/

Up-regulated or higher (147):
AASS, ACO2, ACTG1, ADCYAP1, ADH5, AGO2, AKR1C2, AKR1C3, ALDOB, ANKMY1, ANP32A, APEH, APOE, AQP1, ARHGEF15, ARHGEF3, ARID1A, ARID5B, ASRGL1, ATP11B, ATP5F1D, ATP6AP2, ATP6V1C1, BATF, BCKDK,
BCL10, BEX4, BIRC2, BNC2, BTF3P11, CACNA1D, CAPN10, CAPN7, CAPRIN1, CASKIN2, CAV2, CBFA2T2, CBLL1, CBX3, CCDC106, CCDC144A, CCL25, CCR3, CCR9, CDC14A, CDC20, CDC40, CDC45, CDH3, CDHR1,
CDK4, CEP76, CFH, CHRNG, CLDN18, CLDN7, CLEC4A, CLN3, CLPX, COL1A1, COTL1, CREB1, CST8, DCAF11, DCTD, DDX18, DHPS, DICER1, DLGAP4, DNAH6, DNMT3L, DPM2, DSG2, DUSP22, DYNC2LI1,
EDA, EDEM3, EFCAB11, EGF, EMC7, EP300, EP400, EPAS1, EPB41L3, ERGIC3, ERLIN1, FAM53C, FBXL6, FBXO9, FOXC2, GHR, GTF2H2B, GYS1, HDC, HIGD1B, HIGD2A, HLF, HNF4G, HNRNPM, HOMER2,
HSD17B11, HSPH1, IFT122, IRS4, ITGA4, ITGB5, ITPR1, JPT2, KIF18B, MAIP1, MELK, MLEC, MPC2, MPIG6B, NAXD, NOTCH1, NR2F6, PCLAF, PHKB, PKP3, PLS1, PMPCA, PNLIPRP2, POLD4, PRKAG2,
PROS1, PSMF1, PTK2B, RAP1GAP, RARB, REEP5, RPA2, SDHAF3, SH3BP5, SMC1A, SPAG7, ST3GAL6, STK10, SYK, SYNGR3, TMEM258, TRAP1, UBE2C, USP14, VAV3, VWA7, XPNPEP2

Down-regulated or lower (51):
- ACTR5 (actin related protein 5)
- ADAM3A (ADAM metallopeptidase domain 3A (pseudogene))
- ADCY1 (adenylate cyclase 1)
- AGER (advanced glycosylation end-product specific receptor)
- ALAD (aminolevulinate dehydratase)
- ANKLE2 (ankyrin repeat and LEM domain containing 2)
- APBB2 (amyloid beta precursor protein binding family B member 2)
- APOF (apolipoprotein F)
- ASTN1 (astrotactin 1)
- ATP6V1D (ATPase H+ transporting V1 subunit D)
- B4GALT7 (beta-1,4-galactosyltransferase 7)
- BCAR3 (BCAR3 adaptor protein, NSP family member)
- BCL7A (BAF chromatin remodeling complex subunit BCL7A)
- BRD4 (bromodomain containing 4)
- CALM3 (calmodulin 3)
- CDC14A (cell division cycle 14A)
- CDC14B (cell division cycle 14B)
- CHD8 (chromodomain helicase DNA binding protein 8)
- CHST3 (carbohydrate sulfotransferase 3)
- CLDN11 (claudin 11)
- COL4A3 (collagen type IV alpha 3 chain)
- CYP1A1 (cytochrome P450 family 1 subfamily A member 1)
- DDR2 (discoidin domain receptor tyrosine kinase 2)
- DOT1L (DOT1 like histone lysine methyltransferase)
- DYRK1A (dual specificity tyrosine phosphorylation regulated kinase 1A)
- EID1 (EP300 interacting inhibitor of differentiation 1)
- FABP3 (fatty acid binding protein 3)
- GNAS (GNAS complex locus)
- GUCY1A2 (guanylate cyclase 1 soluble subunit alpha 2)
- HAMP (hepcidin antimicrobial peptide)
- ILF2 (interleukin enhancer binding factor 2)
- ITCH (itchy E3 ubiquitin protein ligase)
- KCNK15 (potassium two pore domain channel subfamily K member 15)
- KRTAP9-9 (keratin associated protein 9-9)
- MPP3 (MAGUK p55 scaffold protein 3)
- MTCL1 (microtubule crosslinking factor 1)
- NCK2 (NCK adaptor protein 2)
- NR4A2 (nuclear receptor subfamily 4 group A member 2)
- NRAS (NRAS proto-oncogene, GTPase)
- NRP1 (neuropilin 1)
- NUP133 (nucleoporin 133)
- OLFML2B (olfactomedin like 2B)
- OXA1L (OXA1L mitochondrial inner membrane insertase)
- PLCB3 (phospholipase C beta 3)
- PLSCR2 (phospholipid scramblase 2)
- PSMG1 (proteasome assembly chaperone 1)
- RETREG2 (reticulophagy regulator family member 2)
- RNASEH2A (ribonuclease H2 subunit A)
- SLITRK2 (SLIT and NTRK like family member 2)
- SPINK2 (serine peptidase inhibitor Kazal type 2)
- YRDC (yrdC N6-threonylcarbamoyltransferase domain containing)

Gene set: CPC006 HT29 24H-ursolic acid-70.07
